CPC020 PC3 24H-flecainide acetate-10.0
Homo sapiens, Enrichr library LINCS L1000 Chem Pert

Set type: genes differentially expressed after treatment with a drug or compound
Resource: https://clue.io/

Up-regulated or higher (20):
ADAMTS2, ADH5, C2CD5, CD33, CDH3, CDHR1, COL8A2, DENR, EPOR, ERAP1, FMO2, GPAA1, GRID2, GYS1, JUN, MAIP1, NMT1, RBM15B, SGF29, SNCA

Down-regulated or lower (17):
- AKT1 (AKT serine/threonine kinase 1)
- BIRC5 (baculoviral IAP repeat containing 5)
- CDKN2D (cyclin dependent kinase inhibitor 2D)
- COPS7B (COP9 signalosome subunit 7B)
- COPS8 (COP9 signalosome subunit 8)
- CRTAP (cartilage associated protein)
- DTX2 (deltex E3 ubiquitin ligase 2)
- HTR2C (5-hydroxytryptamine receptor 2C)
- HTR3A (5-hydroxytryptamine receptor 3A)
- HUS1 (HUS1 checkpoint clamp component)
- ITIH4 (inter-alpha-trypsin inhibitor heavy chain 4)
- LHCGR (luteinizing hormone/choriogonadotropin receptor)
- MLEC (malectin)
- PHKA1 (phosphorylase kinase regulatory subunit alpha 1)
- RPA1 (replication protein A1)
- USP15 (ubiquitin specific peptidase 15)
- WNT7A (Wnt family member 7A)
